Organism: Mus musculus (genes given as human orthologs)
Source: ChEA3 benchmark signatures
Content: genes that go down after a single transcription factor is knocked out, knocked down or overexpressed (GEO study)

Genes (172):
RGMA SLC6A8 CYB5A JUN EEF1A1 FAM234A TNFRSF21 NDUFA1 PIGQ CD109 ID1 IER2 MYL6 CNN3 ALDOC HCFC1R1 LGMN IGSF11 SELENOW ITM2B SLC16A1 TIMP3 ARHGEF26 LXN SERPINH1
SCPEP1 TSPAN4 NBL1 RPL13A A2M CSRP1 ARHGEF4 TMEM50A LDHB ACTG1 TMSB4X SLC5A3 GRINA SDC4 CFL1 MT3 PYGB SLC25A23 FEZ1 ATP1A2 FXYD1 PLOD1 CAPNS1 MT1A RPL23A
C1QL1 SCRG1 AQP4 DHRS1 MIF KCNA6 S1PR3 PPME1 TUBA1B C4B ANK1 SLC38A1 NDUFV3 RPS23 CADM4 ZFP36 PLCE1 MT2A PXDN IFITM3 SPARC ACO2 SPARCL1 IFI27 PLA2G7
YWHAH CNTN1 RPL18A ATP1B2 EEF2 MYADM TSC22D4 PTMS MYCN MSRB1 SKAP2 FOS RPL10 RPL4 MLC1 GRN NPDC1 FABP7 MAP1LC3A CTSB LDHA PFN1 UBA52 RPL7A GPM6B
MGLL REEP5 NCALD LAMP2 ITGA6 METRN EGR1 LHFPL6 MXRA8 ENTPD2 TSC22D1 EDNRB KCTD17 SERPINE2 ABHD4 RHOB CD81 MMD2 PADI2 NPC2 PHGDH LAMP1 RPL41 ZFP36L1 JUNB
TMEM176B RPL3 COTL1 S100A10 LAPTM4A SFXN1 GM2A CST3 TMSB10 CPE NDRG2 CRYAB AGT GPX4 OAT GJA1 KLHL25 TPT1 GLUD1 ACTB TST EMP2 PSAP ALDH1A1 RPS14
PKM GPX1 GFAP MYO10 PCOLCE2 MGST1 S100A11 SLC6A9 SELENOP PEBP1 PLEKHB1 MRPS6 PRDX6 SLC3A2 NTSR2 TRIL PCDHGA10 HOPX BSG ATP5F1D PLAT GAPDH

Experiment: PLAGL2 OE MOUSE GSE21143 CREEDSID GENE 2546 DOWN
